Organism: Mus musculus
Source: KnockTF
Method: differential expression after knockdown or knockout of a transcription factor or cofactor; direction is not given

Most changed genes, in the source's order (200):
Sgsm1 Egfl6 Rbm24 Tspan15 Cda Reln Gjc2 Slc2a5 Ren2 Lrrn3 Rab30 Egfl7 Cldn10 Entrep2 Best3 Fcer2a Adam19 Gas7 Magi1 Syce1 Sln Rasgrp1 Dusp26 Wnt10a Dmwd
Prm1 Ms4a1 Robo3 Dkk3 Magee2 Bcl6b 1700001F09Rik Pcdhb11 Fxyd6 Aldh1a3 6030498E09Rik Ren1 Islr2 Efna5 Hoxa2 Tac4 Gria2 Megf10 Lta Btla Pon1 Apof Ciita Cd2 Pfn2
Npas4 Lrig1 Mmrn1 Kcnj1 Syt6 Slamf9 Thbs4 Blk Il12rb1 Robo4 Hoxa9 Rgs8 Trerf1 Ptgir Slc30a2 Cdhr2 Il2ra Aicda 4933438K21Rik Hoxd11 Emcn Mstn Lipc Or10g1 Speer3
Gp9 Parva Rab6b Mfsd6l F2r Gprc5b A930003A15Rik Klhl14 Dmrt3 Pde9a Klhl3 Ache Chpf Rgs13 Acy3 Sstr2 Rassf6 Ltk Slc35d3 Frmpd1 Asb10 Krt7 Adamts4 Gimap4 Pygm
Efna1 Gjb3 Nrxn1 1700048O20Rik Arhgap24 Sspn Ankrd6 Klf4 Slc6a19 Scd1 Serpinb7 Hoxa5 Got1l1 Gria1 Tcf7l1 1810053B23Rik Cacna2d1 Zan 1700003F12Rik Irs1 Hoxa7 Ccr7 Myl4 Gm19705 Frmd6
Hepacam2 Scin Krt42 Shank2 Tmem63c Aire Or2y3 Speer6-ps1 Ggt5 Or5d38 Foxr1 1700018B08Rik Or8k33 Ntn1 Postn Tmem154 Hvcn1 Hck Etnk2 Rnase10 Rnf207 Gzmd Pik3r6 Tsnaxip1 Lrrc27
Agbl1 Ebi3 Lrrc17 Prg3 Rorc Prkch Cubn Mpped2 Glcci1 Or13f5 Srpk3 P2rx7 Ugt1a6b Hsd17b13 Speer2 Crhbp Tox3 Kcnmb4 4930579F01Rik Trim36 Zfp467 Slc27a2 Arhgef10 Gm15708 Ddx43
Ly6a St6galnac3 Tmprss4 Fam236c Gchfr 4930444P10Rik 2510009E07Rik Rgs16 Rasgrf2 Hpn Sycp1-ps1 Cdk18 Ankrd55 Mmp10 Ociad2 AI854703 Elfn1 Mrgprb5 Rbp2 Erg Trib3 Myl9 Dab2ip Igsf9 Phyhip

Perturbed factor: Runx1 (DataSet_11_116)
